Clofarabine_NCI-H661
Homo sapiens, Harmonizome dataset Tahoe Therapeutics Tahoe 100M Perturbation Atlas

Clofarabine perturbation in NCI-H661 cell line (Tahoe Therapeutics)

Set type: drug perturbation
Association: gene-drug perturbation associations by differential expression of gene following drug perturbation
Measurement: gene expression by RNA-seq

Increased expression (100):
- HNRNPA2B1 (heterogeneous nuclear ribonucleoprotein A2/B1)
- HSP90AB1 (heat shock protein 90 alpha family class B member 1)
- H1-4 (H1.4 linker histone, cluster member)
- ZEB2 (zinc finger E-box binding homeobox 2)
- NPM1 (nucleophosmin 1)
- HNRNPU (heterogeneous nuclear ribonucleoprotein U)
- KDM3A (lysine demethylase 3A)
- COL3A1 (collagen type III alpha 1 chain)
- PPP3CA (protein phosphatase 3 catalytic subunit alpha)
- BHLHE40 (basic helix-loop-helix family member e40)
- UPP1 (uridine phosphorylase 1)
- RPL26 (ribosomal protein L26)
- PTMA (prothymosin alpha)
- RPS2 (ribosomal protein S2)
- AKAP12 (A-kinase anchoring protein 12)
- MKI67 (marker of proliferation Ki-67)
- RSRC2 (arginine and serine rich coiled-coil 2)
- DSCAM (DS cell adhesion molecule)
- PRPF40A (pre-mRNA processing factor 40A)
- ANXA1 (annexin A1)
- H1-2 (H1.2 linker histone, cluster member)
- MYL6 (myosin light chain 6)
- THBS1 (thrombospondin 1)
- SRSF11 (serine and arginine rich splicing factor 11)
- PRKDC (protein kinase, DNA-activated, catalytic subunit)
- RPL37 (ribosomal protein L37)
- HNRNPK (heterogeneous nuclear ribonucleoprotein K)
- SMG1 (SMG1 nonsense mediated mRNA decay associated PI3K related kinase)
- TMSB4X (thymosin beta 4 X-linked)
- MB21D2 (Mab-21 domain containing 2)
- SYNCRIP (synaptotagmin binding cytoplasmic RNA interacting protein)
- UACA (uveal autoantigen with coiled-coil domains and ankyrin repeats)
- MYO10 (myosin X)
- SEMA3C (semaphorin 3C)
- MYH9 (myosin heavy chain 9)
- NAMPT (nicotinamide phosphoribosyltransferase)
- GPC3 (glypican 3)
- TPM3 (tropomyosin 3)
- ANKRD33B (ankyrin repeat domain 33B)
- UBR5 (ubiquitin protein ligase E3 component n-recognin 5)
- HSP90AA1 (heat shock protein 90 alpha family class A member 1)
- EIF4A2 (eukaryotic translation initiation factor 4A2)
- RPS12 (ribosomal protein S12)
- HMGB2 (high mobility group box 2)
- RPS6 (ribosomal protein S6)
- PLPP1 (phospholipid phosphatase 1)
- CDC73 (cell division cycle 73)
- CCT5 (chaperonin containing TCP1 subunit 5)
- SUPT5H (SPT5 homolog, DSIF elongation factor subunit)
- CORO1C (coronin 1C)
- BZW1 (basic leucine zipper and W2 domains 1)
- TPR (translocated promoter region, nuclear basket protein)
- NR2F1 (nuclear receptor subfamily 2 group F member 1)
- SLC2A3 (solute carrier family 2 member 3)
- RPS19 (ribosomal protein S19)
- TPX2 (TPX2 microtubule nucleation factor)
- EIF3A (eukaryotic translation initiation factor 3 subunit A)
- DDX5 (DEAD-box helicase 5)
- DNAJC5 (DnaJ heat shock protein family (Hsp40) member C5)
- PRP4K (pre-mRNA processing factor kinase PRP4K)
- SET (SET nuclear proto-oncogene)
- USP53 (ubiquitin specific peptidase 53)
- EEF1G (eukaryotic translation elongation factor 1 gamma)
- HNRNPH1 (heterogeneous nuclear ribonucleoprotein H1)
- PTPN11 (protein tyrosine phosphatase non-receptor type 11)
- NCKAP1 (NCK associated protein 1)
- DYNC1H1 (dynein cytoplasmic 1 heavy chain 1)
- NPAS3 (neuronal PAS domain protein 3)
- PUM2 (pumilio RNA binding family member 2)
- RHOH (ras homolog family member H)
- SREK1 (splicing regulatory glutamic acid and lysine rich protein 1)
- RPL14 (ribosomal protein L14)
- PDLIM5 (PDZ and LIM domain 5)
- RPS3 (ribosomal protein S3)
- ANKRD12 (ankyrin repeat domain 12)
- GOLGB1 (golgin B1)
- TMA7 (translation machinery associated 7 homolog)
- ZNF292 (zinc finger protein 292)
- KIF5B (kinesin family member 5B)
- EFNA5 (ephrin A5)
- PDE4D (phosphodiesterase 4D)
- ATAD2 (ATPase family AAA domain containing 2)
- LUC7L3 (LUC7 like 3 pre-mRNA splicing factor)
- JMJD1C (jumonji domain containing 1C)
- PPP2R2A (protein phosphatase 2 regulatory subunit Balpha)
- RPS27A (ribosomal protein S27a)
- DDX3X (DEAD-box helicase 3 X-linked)
- ERRFI1 (ERBB receptor feedback inhibitor 1)
- HSPD1 (heat shock protein family D (Hsp60) member 1)
- RBM39 (RNA binding motif protein 39)
- HDAC2 (histone deacetylase 2)
- ADGRB3 (adhesion G protein-coupled receptor B3)
- EEF1A1 (eukaryotic translation elongation factor 1 alpha 1)
- ADAR (adenosine deaminase RNA specific)
- CFL2 (cofilin 2)
- TENM2 (teneurin transmembrane protein 2)
- HSPA8 (heat shock protein family A (Hsp70) member 8)
- OGA (O-GlcNAcase)
- RABGGTB (Rab geranylgeranyltransferase subunit beta)
- EPB41L2 (erythrocyte membrane protein band 4.1 like 2)

Decreased expression (100):
- VIM (vimentin)
- PEG10 (paternally expressed 10)
- NFKBIA (NFKB inhibitor alpha)
- TSC22D2 (TSC22 domain family member 2)
- GAPDH (glyceraldehyde-3-phosphate dehydrogenase)
- STRN3 (striatin 3)
- RALGAPA1 (Ral GTPase activating protein catalytic subunit alpha 1)
- HSP90B1 (heat shock protein 90 beta family member 1)
- PFN1 (profilin 1)
- RAD51B (RAD51 paralog B)
- PPDPF (pancreatic progenitor cell differentiation and proliferation factor)
- MARCKS (myristoylated alanine rich protein kinase C substrate)
- TUBA1B (tubulin alpha 1b)
- RBMS3 (RNA binding motif single stranded interacting protein 3)
- IMMP2L (inner mitochondrial membrane peptidase subunit 2)
- COL1A2 (collagen type I alpha 2 chain)
- PDIA3 (protein disulfide isomerase family A member 3)
- PHIP (PHIP subunit of CUL4-Ring ligase complex)
- POTEF (POTE ankyrin domain family member F)
- HS3ST5 (heparan sulfate-glucosamine 3-sulfotransferase 5)
- ATP5F1B (ATP synthase F1 subunit beta)
- SRP54 (signal recognition particle 54)
- R3HDM1 (R3H domain containing 1)
- FBXO17 (F-box protein 17)
- ZC3HAV1 (zinc finger CCCH-type containing, antiviral 1)
- LYST (lysosomal trafficking regulator)
- SETD5 (SET domain containing 5)
- FBXO11 (F-box protein 11)
- HCN1 (hyperpolarization activated cyclic nucleotide gated potassium channel 1)
- TMTC2 (transmembrane O-mannosyltransferase targeting cadherins 2)
- PCLO (piccolo presynaptic cytomatrix protein)
- NOP58 (NOP58 ribonucleoprotein)
- CAPNS1 (calpain small subunit 1)
- COL11A1 (collagen type XI alpha 1 chain)
- NSMCE2 (NSE2 SUMO ligase component of SMC5/6 complex)
- ERBIN (erbb2 interacting protein)
- GALNTL6 (polypeptide N-acetylgalactosaminyltransferase like 6)
- USP34 (ubiquitin specific peptidase 34)
- MRPS6 (mitochondrial ribosomal protein S6)
- RAB10 (RAB10, member RAS oncogene family)
- ZC3H15 (zinc finger CCCH-type containing 15)
- ZFPM2 (zinc finger protein, FOG family member 2)
- FAM171B (family with sequence similarity 171 member B)
- ARID4B (AT-rich interaction domain 4B)
- MEIS2 (Meis homeobox 2)
- GNAS (GNAS complex locus)
- SLIT2 (slit guidance ligand 2)
- PRR16 (proline rich 16)
- DPYD (dihydropyrimidine dehydrogenase)
- CBFA2T2 (CBFA2/RUNX1 partner transcriptional co-repressor 2)
- NEBL (nebulette)
- CDH6 (cadherin 6)
- TENM3 (teneurin transmembrane protein 3)
- IGF2BP3 (insulin like growth factor 2 mRNA binding protein 3)
- SYT1 (synaptotagmin 1)
- HSPB1 (heat shock protein family B (small) member 1)
- CADM2 (cell adhesion molecule 2)
- CITED2 (Cbp/p300 interacting transactivator with ED-rich tail 2)
- PRORP (protein only RNase P catalytic subunit)
- RPS16 (ribosomal protein S16)
- BAZ2A (bromodomain adjacent to zinc finger domain 2A)
- EMP1 (epithelial membrane protein 1)
- BSG (basigin (Ok blood group))
- GOLIM4 (golgi integral membrane protein 4)
- PGK1 (phosphoglycerate kinase 1)
- NXN (nucleoredoxin)
- SLC38A1 (solute carrier family 38 member 1)
- MPG (N-methylpurine DNA glycosylase)
- DMD (dystrophin)
- TAF1D (TATA-box binding protein associated factor, RNA polymerase I subunit D)
- PSMD14 (proteasome 26S subunit, non-ATPase 14)
- PHF21A (PHD finger protein 21A)
- RABGAP1L (RAB GTPase activating protein 1 like)
- TOR1AIP2 (torsin 1A interacting protein 2)
- GARRE1 (granule associated Rac and RHOG effector 1)
- CCDC102B (coiled-coil domain containing 102B)
- SBNO1 (strawberry notch homolog 1)
- CDK13 (cyclin dependent kinase 13)
- NBEAL1 (neurobeachin like 1)
- GNB1 (G protein subunit beta 1)
- LMAN1 (lectin, mannose binding 1)
- UBE2R2 (ubiquitin conjugating enzyme E2 R2)
- NUP155 (nucleoporin 155)
- CDH19 (cadherin 19)
- VDAC1 (voltage dependent anion channel 1)
- GLG1 (golgi glycoprotein 1)
- ZFP36L1 (ZFP36 like 1 zinc finger CCCH-type)
- MAP4 (microtubule associated protein 4)
- ARHGAP15 (Rho GTPase activating protein 15)
- TBL1X (transducin beta like 1 X-linked)
- CBX1 (chromobox 1)
- RPLP1 (ribosomal protein lateral stalk subunit P1)
- GPBP1 (GC-rich promoter binding protein 1)
- BACH2 (BACH transcriptional regulator 2)
- NCOR2 (nuclear receptor corepressor 2)
- TMEM123 (transmembrane protein 123)
- SIPA1L3 (signal induced proliferation associated 1 like 3)
- TMSB10 (thymosin beta 10)
- MTHFD1L (methylenetetrahydrofolate dehydrogenase (NADP+ dependent) 1 like)
- MDK (midkine)
